Organism: Rattus norvegicus
Source: Enrichr library TG GATES 2020
Set type: genes differentially expressed in rat or human cells and tissues after a compound
Resource: https://toxico.nibiohn.go.jp/english/

Genes (39):
- Tmem184c (transmembrane protein 184C)
- Gck (glucokinase)
- Mmp14 (matrix metallopeptidase 14)
- Cavin3 (caveolae associated protein 3)
- Tsku (tsukushi, small leucine rich proteoglycan)
- Fabp7 (fatty acid binding protein 7)
- Galnt1 (polypeptide N-acetylgalactosaminyltransferase 1)
- Cyp1a2 (cytochrome P450, family 1, subfamily a, polypeptide 2)
- Cyp26a1 (cytochrome P450, family 26, subfamily a, polypeptide 1)
- Srxn1 (sulfiredoxin 1)
- Psat1 (phosphoserine aminotransferase 1)
- Cyp1a1 (cytochrome P450, family 1, subfamily a, polypeptide 1)
- Cpap (centrosome assembly and centriole elongation protein)
- Hamp (hepcidin antimicrobial peptide)
- Parp4 (poly (ADP-ribose) polymerase family, member 4)
- B4galnt1 (beta-1,4-N-acetyl-galactosaminyl transferase 1)
- Akr7a3 (aldo-keto reductase family 7 member A3)
- Cyp17a1 (cytochrome P450, family 17, subfamily a, polypeptide 1)
- Igll2 (immunoglobulin lambda like polypeptide 2)
- Lcn2 (lipocalin 2)
- Dennd1b (DENN domain containing 1B)
- Efna5 (ephrin A5)
- Mcm6 (minichromosome maintenance complex component 6)
- Serpina7 (serpin family A member 7)
- Selenop (selenoprotein P)
- Ppp2r2b (protein phosphatase 2, regulatory subunit B, beta)
- Ccnd1 (cyclin D1)
- C5h1orf210 (similar to human chromosome 1 open reading frame 210)
- Cyp3a9 (cytochrome P450, family 3, subfamily a, polypeptide 9)
- Micu2 (mitochondrial calcium uptake 2)
- Edil3 (EGF like and discoidin domains 3)
- Gldc (glycine decarboxylase)
- Traf6 (TNF receptor associated factor 6)
- Irak1bp1 (interleukin-1 receptor-associated kinase 1 binding protein 1)
- Acsm5 (acyl-CoA synthetase medium-chain family member 5)
- St6galnac4 (ST6 N-acetylgalactosaminide alpha-2,6-sialyltransferase 4)
- Cebpz (CCAAT/enhancer binding protein zeta)
- Slc35c2 (solute carrier family 35 member C2)
- Nabp1 (nucleic acid binding protein 1)

Set: 9hr cimetidine
